# Insoluble Proteins Enriched In Striatum Of 12 Wk R6/2 Mice Vs WT PMID29166617

Organism: Mus musculus
Source: Enrichr library HDSigDB Mouse 2021
Set type: gene signatures collected for Huntington's disease research
Resource: https://www.hdinhd.org/

Genes (69):
Actb, Actc1, Actg1, Adcy9, Add3, Alb, Ap2s1, Atp1a2, Atp6v1b2, Brsk1, Cacng8, Camsap3, Cenpv, Clip2, Crocc, Csl, Ctnna2, Cycs, Des, Dip2a, Dip2c, Eef1a1, Eef2, Eif5a, Eif5a2,
Fam120a, Gabbr2, Gfap, Glul, Gnao1, Gnas, Gnat2, Got2, Hnrnpa2b1, Hsp90aa1, Larp1, Mpp2, Mta2, Mtch1, Nid2, Otud7a, Pdap1, Pgk1, Pgk2, Phldb1, Pklr, Prrc2a, Rpl17, Rpl23a, Rpl5,
Slc25a4, Slc4a4, Speg, Srgap2, Srp68, Syn1, Syn2, Tpi1, Tra2a, Tuba1b, Tuba1c, Tubal3, Tubb1, Tubb3, Tubb4b, Vim, Wdr7, Ywhaz, Zmynd8

Study: PMID:29166617
